# BRD-K42918627_GSK-2126458_HS578T_24_h_3.33_um

Organism: Homo sapiens
Source: Harmonizome dataset LINCS L1000 CMAP Signatures of Differentially Expressed Genes for Small Molecules
Set type: small molecule perturbation
Association: gene-small molecule associations by differential expression of gene following small molecule perturbation
Measurement: gene expression by L1000 assay

Increased expression (169):
1060P11.3, ACP3, ADGRE5, ADGRF5, ADIRF, AGTPBP1, AHNAK2, AMIGO2, ANKRD10, ANKRD36B, ANXA4, APOD, AREG, ARG2, ASPN, ASXL2, BCL11A, BCL11B, C7, CACNB3, CALHM2, CAMK2N1, CAMLG, CAV2, CCN2,
CCN3, CCNB1IP1, CCNG2, CDC25B, CDC42EP3, CDK19, CDKN1A, CIRBP, CITED2, CLDN8, CLEC2B, CLEC7A, CMAHP, COLEC11, COX7A1, CRABP1, CSGALNACT1, CYRIA, DARS1, DDX42, DEPTOR, DIAPH2, DKK1, DKK3, DPP4,
DUSP4, DUSP6, EFEMP1, EFNA1, EIF3D, EMP1, ENC1, EPHA4, ETV1, F13A1, F2RL1, FGF13, FHOD3, FLI1, FLRT2, FN1, FNTA, FOLH1, FOSB, FXYD2, GABRP, GNAI1, GPNMB, GPR37, GPRASP1,
GPRC5B, GSE1, GULP1, H2AC25, H3-3B, HECA, HLA-DPA1, HMGA2, HMGN4, HOXD1, IGBP1, IL7, IRS1, IRS2, ITGBL1, ITM2A, JADE2, JAG1, KLF4, KLHL21, KLHL24, LARP6, LETMD1, LGALS3, LMO3,
LPAR6, LXN, LYVE1, MAF, MAFB, MAFF, MGP, MOXD1, MTMR11, MXRA7, N4BP2L1, NCK2, NDRG1, NINL, NMRK1, NPTX2, NR4A2, NT5E, NUDT11, OSBPL3, PDE2A, PDE4B, PDE9A, PDP1, PERP,
PHYH, PLCB1, PLEKHA5, PLPP2, PNRC1, PTGIS, RAB31, RGCC, RGS10, SAT1, SCD5, SEMA3C, SGK1, SH3BP5, SH3YL1, SLC35E2B, SLC3A1, SLC6A15, SNHG32, SOD2, SOX4, SRSF7, ST13, ST18, STEAP1,
STON1, STX1A, SYNE3, SYT1, TFPI, TFPI2, TMSB15A, TRIB2, UBE2B, VAT1, VAV3, VCAN, VNN1, VSIG4, WASHC4, XIST, YPEL5, ZNF277, ZNF292

Decreased expression (106):
- ABCD3 (ATP binding cassette subfamily D member 3)
- AK4 (adenylate kinase 4)
- AKR1B10 (aldo-keto reductase family 1 member B10)
- ALDH2 (aldehyde dehydrogenase 2 family member)
- ALDH3A1 (aldehyde dehydrogenase 3 family member A1)
- ALDOA (aldolase, fructose-bisphosphate A)
- ASPH (aspartate beta-hydroxylase)
- ATP1B1 (ATPase Na+/K+ transporting subunit beta 1)
- ATP2A2 (ATPase sarcoplasmic/endoplasmic reticulum Ca2+ transporting 2)
- ATP5MC1 (ATP synthase membrane subunit c locus 1)
- BNIP3 (BCL2 interacting protein 3)
- BST2 (bone marrow stromal cell antigen 2)
- CA12 (carbonic anhydrase 12)
- CCND3 (cyclin D3)
- CDC6 (cell division cycle 6)
- CLU (clusterin)
- COL5A1 (collagen type V alpha 1 chain)
- CYB5A (cytochrome b5 type A)
- CYP51A1 (cytochrome P450 family 51 subfamily A member 1)
- DDIT4 (DNA damage inducible transcript 4)
- DHCR24 (24-dehydrocholesterol reductase)
- DHCR7 (7-dehydrocholesterol reductase)
- DTL (denticleless E3 ubiquitin protein ligase adapter)
- EBP (EBP cholestenol delta-isomerase)
- EIF4EBP1 (eukaryotic translation initiation factor 4E binding protein 1)
- EIF5A (eukaryotic translation initiation factor 5A)
- ELAVL1 (ELAV like RNA binding protein 1)
- ENO1 (enolase 1)
- F3 (coagulation factor III, tissue factor)
- FAM162A (family with sequence similarity 162 member A)
- FASN (fatty acid synthase)
- FEN1 (flap structure-specific endonuclease 1)
- FKBP14 (FKBP prolyl isomerase 14)
- GALE (UDP-galactose-4-epimerase)
- GBP1 (guanylate binding protein 1)
- GCLM (glutamate-cysteine ligase modifier subunit)
- GINS2 (GINS complex subunit 2)
- GSTM3 (glutathione S-transferase mu 3)
- GSTT1 (glutathione S-transferase theta 1)
- HILPDA (hypoxia inducible lipid droplet associated)
- HK2 (hexokinase 2)
- HMGCS1 (3-hydroxy-3-methylglutaryl-CoA synthase 1)
- IARS1 (isoleucyl-tRNA synthetase 1)
- ICMT (isoprenylcysteine carboxyl methyltransferase)
- IDI1 (isopentenyl-diphosphate delta isomerase 1)
- IFI44L (interferon induced protein 44 like)
- IFITM1 (interferon induced transmembrane protein 1)
- IFITM2 (interferon induced transmembrane protein 2)
- IGKC (immunoglobulin kappa constant)
- IGKV4-1 (immunoglobulin kappa variable 4-1)
- KIAA0485
- LRRC59 (leucine rich repeat containing 59)
- LYZ (lysozyme)
- MCM2 (minichromosome maintenance complex component 2)
- MCM3 (minichromosome maintenance complex component 3)
- MCM5 (minichromosome maintenance complex component 5)
- MLEC (malectin)
- MLLT11 (MLLT11 transcription factor 7 cofactor)
- MRTO4 (MRT4 homolog, ribosome maturation factor)
- MSMO1 (methylsterol monooxygenase 1)
- MYCBP (MYC binding protein)
- NAT1 (N-acetyltransferase 1)
- NME1 (NME/NM23 nucleoside diphosphate kinase 1)
- NSF (N-ethylmaleimide sensitive factor, vesicle fusing ATPase)
- NUP210 (nucleoporin 210)
- PAICS (phosphoribosylaminoimidazole carboxylase and phosphoribosylaminoimidazolesuccinocarboxamide synthase)
- PCLAF (PCNA clamp associated factor)
- PCNA (proliferating cell nuclear antigen)
- PDIA3 (protein disulfide isomerase family A member 3)
- PDIA4 (protein disulfide isomerase family A member 4)
- PEG10 (paternally expressed 10)
- PEX11A (peroxisomal biogenesis factor 11 alpha)
- PGAM1 (phosphoglycerate mutase 1)
- PGK1 (phosphoglycerate kinase 1)
- PHGDH (phosphoglycerate dehydrogenase)
- PLAC8 (placenta associated 8)
- POLE2 (DNA polymerase epsilon 2, accessory subunit)
- PON2 (paraoxonase 2)
- PRDX1 (peroxiredoxin 1)
- QPRT (quinolinate phosphoribosyltransferase)
- RGS1 (regulator of G protein signaling 1)
- RPN2 (ribophorin II)
- SCD (stearoyl-CoA desaturase)
- SEL1L3 (SEL1L family member 3)
- SKP2 (S-phase kinase associated protein 2)
- SLC16A3 (solute carrier family 16 member 3)
- SLC1A4 (solute carrier family 1 member 4)
- SLC25A13 (solute carrier family 25 member 13)
- SLC7A11 (solute carrier family 7 member 11)
- SLPI (secretory leukocyte peptidase inhibitor)
- SMCO4 (single-pass membrane protein with coiled-coil domains 4)
- SNRNP25 (small nuclear ribonucleoprotein U11/U12 subunit 25)
- SQLE (squalene epoxidase)
- SRGN (serglycin)
- SRSF1 (serine and arginine rich splicing factor 1)
- STAT1 (signal transducer and activator of transcription 1)
- STXBP6 (syntaxin binding protein 6)
- TFF3 (trefoil factor 3)
- TFRC (transferrin receptor)
- TIMELESS (timeless circadian regulator)
- TMEM97 (transmembrane protein 97)
- TRIM16 (tripartite motif containing 16)
- TSPAN3 (tetraspanin 3)
- TUBG1 (tubulin gamma 1)
- TYMS (thymidylate synthetase)
- UCP2 (uncoupling protein 2)
